Silenced gene: COL4A1
Species: Homo sapiens
Database: CM4AI KOLF21J CRISPRi Gene Perturbation Atlas, Harmonizome

Up-regulated genes (231):
ECM1, C13orf46, H3C3, MTLN, LST1, IL1R2, SPDYE6, CXCL14, CFAP54, MAP3K3, IRF5, PFKFB1, SLC11A1, FBXL14, DCAF12L1, MAP3K19, SNX30, SOSTDC1, PDE1B, CD1D, RIPPLY2, WFDC8, CCN3, GGPS1, PBX1,
SPNS2, TRHDE, EDN2, YKT6, ZNF90, LRG1, CAPNS2, PHF23, NUDT18, COX4I2, NKX1-2, KLHL24, RBBP8NL, DRC1, SAP130, MAG, LTBP4, XPNPEP2, DAND5, HAMP, CGA, ACVRL1, NGB, NEUROG3, SLX1B,
TMC8, CCNB3, DGAT2L6, PRDM7, DEFB107B, PCP4L1, THEM5, APOBEC3H, GPR83, FBXO31, GATA6, EBF3, LOC102723971, NTSR2, CTSF, SLC22A7, LRRC43, SLC6A18, CEP295NL, ZNF439, CMTM2, TLR6, PLK2, OR3A1, SYT15,
COQ5, SIGLEC1, MICAL1, TIAM1, GJA4, TCHH, TAS2R60, IL31RA, FBLN7, PROKR1, TMPRSS12, PITX3, CCDC15, CHADL, OPN1SW, FSAF1, HDGF, TXNDC2, PCDHB11, SIM2, CX3CR1, OTOF, IL11, CITED1, HOOK2,
CGAS, PLAUR, AKR1B10, MEIS3, IL6, PKP1, PCDHGB5, IL10RA, RGPD4, HTR6, PSMA2, MYH13, FAM181B, ADSS2, WDR64, TOR4A, TTC24, CFAP69, PLAG1, CNTN6, MYLK2, BTNL8, FAM194C, KRT17, SLC36A2,
GABRA4, SPX, WNK4, PNLIPRP1, MINDY2, FERMT2, OXGR1, ZNF503, TMPRSS13, DIRAS2, NDUFAF7, MZB1, OLIG2, DMTN, ITIH2, CNGA4, TNR, SLC38A8, UGT2A1, PLA2G5, MYF6, KLK14, LOC124900192, ETV7, PRSS48,
MYOZ2, STK4, SF3B6, ZSWIM6, KBTBD2, OR14A16, TM4SF19, IHO1, FCMR, CDHR5, NOXA1, ARSH, SLC30A4, ADGRD1, ZNG1E, MBOAT4, NPAP1, KCNS3, ATP1A4, HSD11B1L, SPATA46, NUCB2, APOL3, TRIM33, CD209,
CFI, ELF4, TSPAN8, LGALS9, MEIS2, CCBE1, KCNV1, FRZB, CCR3, ENTPD3, NR2F2, GCSAM, SLC5A1, TBX10, FGF7, SNRNP48, SOAT2, PCDHGA2, ETV3L, RGPD6, LENG9, PDE6A, CATSPERZ, OR4E2, HLA-G,
PHACTR3, TENM4, ALOX15, SCNN1D, EXTL1, CDH5, TGM2, SOCS1, ASTL, ZNF222, CANX, RNF130, KCNS1, FNDC9, ANKRD31, FAM209A, MC5R, MARCOL, GPX7, SIX3, H3C14, LRRC56, NLRC3, GGCT, PRIMPOL,
GNLY, ARHGAP36, CDK7, HSPD1, CEP57L1, TTR
